Gene set: Tofacitinib (citrate)_Panc 03.27
Species: Homo sapiens
Database: Harmonizome dataset Tahoe Therapeutics Tahoe 100M Perturbation Atlas
Description: Tofacitinib (citrate) perturbation in Panc 03.27 cell line (Tahoe Therapeutics)
Set type: drug perturbation
Association: gene-drug perturbation associations by differential expression of gene following drug perturbation
Measurement: gene expression by RNA-seq

Increased expression (100):
- FTH1 (ferritin heavy chain 1)
- PABPC1 (poly(A) binding protein cytoplasmic 1)
- VEGFA (vascular endothelial growth factor A)
- IGF2BP2 (insulin like growth factor 2 mRNA binding protein 2)
- MAL2 (mal, T cell differentiation protein 2)
- NPEPPS (aminopeptidase puromycin sensitive)
- KRT18 (keratin 18)
- RPS18 (ribosomal protein S18)
- MYO6 (myosin VI)
- MYL6 (myosin light chain 6)
- EEF2 (eukaryotic translation elongation factor 2)
- DSPP (dentin sialophosphoprotein)
- EZR (ezrin)
- RPS12 (ribosomal protein S12)
- AGAP1 (ArfGAP with GTPase domain, ankyrin repeat and PH domain 1)
- RPS3 (ribosomal protein S3)
- MACC1 (MET transcriptional regulator MACC1)
- TXNIP (thioredoxin interacting protein)
- RPS6 (ribosomal protein S6)
- LAMC2 (laminin subunit gamma 2)
- TPM3 (tropomyosin 3)
- EIF3A (eukaryotic translation initiation factor 3 subunit A)
- AKAP12 (A-kinase anchoring protein 12)
- PCDH1 (protocadherin 1)
- CLIP4 (CAP-Gly domain containing linker protein family member 4)
- IMMP2L (inner mitochondrial membrane peptidase subunit 2)
- RPL26 (ribosomal protein L26)
- ITGA6 (integrin subunit alpha 6)
- PICALM (phosphatidylinositol binding clathrin assembly protein)
- MYH9 (myosin heavy chain 9)
- SLC35F3 (solute carrier family 35 member F3)
- ADAMTS9 (ADAM metallopeptidase with thrombospondin type 1 motif 9)
- TGM2 (transglutaminase 2)
- SNX9 (sorting nexin 9)
- GOLGA4 (golgin A4)
- SMURF1 (SMAD specific E3 ubiquitin protein ligase 1)
- IL1RAP (interleukin 1 receptor accessory protein)
- RPS2 (ribosomal protein S2)
- CD47 (CD47 molecule)
- PARD3 (par-3 family cell polarity regulator)
- EIF4B (eukaryotic translation initiation factor 4B)
- MYO5B (myosin VB)
- RAB6A (RAB6A, member RAS oncogene family)
- ESYT2 (extended synaptotagmin 2)
- RPS7 (ribosomal protein S7)
- TMF1 (TATA element modulatory factor 1)
- OSMR (oncostatin M receptor)
- JMJD1C (jumonji domain containing 1C)
- SAMD4A (sterile alpha motif domain containing 4A)
- RASA2 (RAS p21 protein activator 2)
- NCOR2 (nuclear receptor corepressor 2)
- TJP2 (tight junction protein 2)
- VMP1 (vacuole membrane protein 1)
- RPL9 (ribosomal protein L9)
- PLAUR (plasminogen activator, urokinase receptor)
- SMURF2 (SMAD specific E3 ubiquitin protein ligase 2)
- EIF4G1 (eukaryotic translation initiation factor 4 gamma 1)
- BCL2L1 (BCL2 like 1)
- RASAL2 (RAS protein activator like 2)
- UBE2E1 (ubiquitin conjugating enzyme E2 E1)
- MATR3 (matrin 3)
- MBOAT2 (membrane bound glycerophospholipid O-acyltransferase 2)
- RPS17 (ribosomal protein S17)
- RAD51B (RAD51 paralog B)
- ASAP2 (ArfGAP with SH3 domain, ankyrin repeat and PH domain 2)
- DIAPH1 (diaphanous related formin 1)
- MYEOV (myeloma overexpressed)
- CALR (calreticulin)
- CDC42BPA (CDC42 binding protein kinase alpha)
- OPTN (optineurin)
- LOC102724023 (glutamine amidotransferase class 1 domain containing 3B)
- PNN (pinin, desmosome associated protein)
- NFKB1 (nuclear factor kappa B subunit 1)
- PPP4R1 (protein phosphatase 4 regulatory subunit 1)
- IGFBP3 (insulin like growth factor binding protein 3)
- P4HA1 (prolyl 4-hydroxylase subunit alpha 1)
- ZHX2 (zinc fingers and homeoboxes 2)
- ASAP1 (ArfGAP with SH3 domain, ankyrin repeat and PH domain 1)
- NRP1 (neuropilin 1)
- PTBP2 (polypyrimidine tract binding protein 2)
- RALGAPA2 (Ral GTPase activating protein catalytic subunit alpha 2)
- BCAS3 (BCAS3 microtubule associated cell migration factor)
- DNAJC5 (DnaJ heat shock protein family (Hsp40) member C5)
- ANXA11 (annexin A11)
- CCNY (cyclin Y)
- SBNO2 (strawberry notch homolog 2)
- TCF12 (transcription factor 12)
- CARD11 (caspase recruitment domain family member 11)
- MAML3 (mastermind like transcriptional coactivator 3)
- RHOA (ras homolog family member A)
- F11R (F11 receptor)
- UBE2E3 (ubiquitin conjugating enzyme E2 E3)
- MACF1 (microtubule actin crosslinking factor 1)
- RPL11 (ribosomal protein L11)
- IGF2 (insulin like growth factor 2)
- ACTG1 (actin gamma 1)
- RPL37 (ribosomal protein L37)
- HNRNPA1 (heterogeneous nuclear ribonucleoprotein A1)
- SMAD3 (SMAD family member 3)
- WDR43 (WD repeat domain 43)

Decreased expression (100):
GAPDH PARP14 HSPA5 GPRC5A TMSB10 EPS8 NRIP1 SQSTM1 LMO7 RPLP1 AHNAK RNF213 FNDC3B TM4SF1 SMC4 INTS6 HLA-B APLP2 HSP90B1 ANXA2 HNRNPH1 HSP90AA1 KLF5 ANLN RPL19
GNAS OSBPL3 LY6E BIRC3 TSC22D2 IFIH1 HMGB1 S100A6 IFITM1 TOP2A MKI67 ABTB2 DSG2 ACTN4 ERO1A H1-0 SDC4 PTMA IFITM3 IRF2BP2 DLG1 SLC12A2 POLR2A STAT1 EIF1
IFI27 PPP6R3 RPS19 TMEM123 CAV1 IFI6 MT2A RPL34 HLA-C EGR1 TXNRD1 IFI16 RIOK3 FOSL1 FN1 CD2AP HNRNPA2B1 C3 RBM39 IFIT3 UBE2H SP100 VCL RIGI TFRC
RYBP MYOF SPAG9 ANKRD10 CD55 RPS24 COXFA4L3 S100A10 HIF1A COPB1 TAOK1 SCD HLA-E PIK3C2A MUC4 TRA2A ISG15 NUFIP2 ZC3HAV1 CEMIP2 RPL23 MORF4L2 SEC31A CENPF XRN1
